Organism: Homo sapiens
Source: Harmonizome dataset Tahoe Therapeutics Tahoe 100M Perturbation Atlas
Set type: drug perturbation
Association: gene-drug perturbation associations by differential expression of gene following drug perturbation
Measurement: gene expression by RNA-seq

Increased expression (100):
TM4SF1, TXNRD1, PSD3, SMYD3, DPYD, VCL, RERE, EXT1, EEF2, RAI1, ZSWIM6, SPAG9, SDCCAG8, MYH9, TMEM41B, FLNB, RABGAP1L, DYNC1H1, MCTP1, UBR4, SLC4A7, RAPGEF6, ACSL3, PRKDC, USP9X,
TRAPPC9, EMP1, HPCAL1, EREG, DDX5, TFRC, TYW1B, CENPF, IGF2BP3, RTN4, STAT1, RTTN, YWHAG, ASAP1, WDR26, SND1, MACF1, RSU1, CXCL8, LPIN1, SERPINB9, MNAT1, LRBA, ZEB1, MKI67,
KPNA4, CORO1C, PRIM2, BCAR3, SCGB1D1, PTPN1, RAB27B, ZNF217, SPTAN1, PABPC1, POLA1, SRPK2, AHNAK2, RCOR1, HSPA8, PLEC, TMSB4X, UTRN, CMIP, EXOC6B, EML4, APP, SMURF2, SERPINB1, HSP90AB1,
ITGB1, NCAPD2, KDM5A, APLP2, UACA, ARHGAP26, CAPRIN2, CAP1, GMDS, CSNK1A1, FARP2, IPO7, TOR1AIP2, HSD17B12, R3HDM1, SLC20A1, AHNAK, CHCHD3, NONO, SNX29, RRM2, BCAS3, HMGCS1, ADGRG6, WDPCP

Decreased expression (100):
GAPDH HSP90B1 MT2A GBE1 TMSB10 FTL HSPA5 PTMA CALR IMMP2L CD44 VIM NFAT5 MYOF EFNA5 HLA-B ERO1A TNS3 ESYT2 RPL35A SERPINE1 FTH1 DLG1 RASSF8 HSP90AA1
RPS6 DST ZDHHC14 TSC22D1 RPS19 WARS1 WSB1 RPL37A HMGA1 TXNIP MT1X POTEF RPS8 GNGT1 RPL36 PTK2 RPLP1 RAB7A KCNMA1 ENO2 EPHA4 ZNF292 B2M HLA-A MT1E
EIF2AK2 IL1RAPL1 HERPUD1 RBM39 RPS12 RPL31 P4HB PRELID2 PIAS2 P4HA1 PDE8A RPL12 HILPDA MBNL2 PDE10A SERPINA3 SLC38A1 RPL23 PDIA3 AKAP9 RPL28 PARP14 ZNF638 MLLT10 TAS2R14
SLK RPS29 RPLP2 DDX17 GOLGA4 TRIO ZFP36L1 LPP RPL37 CNOT2 NFKBIA GNAS S100A9 HSPG2 PLIN2 PFKFB4 CSMD3 NPAS2 DDX60L SENP6 SUPT3H RPS23 TP63 RSF1 NDRG1

Gene list: Panobinostat_MIA PaCa-2
Panobinostat perturbation in MIA PaCa-2 cell line (Tahoe Therapeutics)
